Silenced gene: TRMU
Species: Homo sapiens
Database: CM4AI KOLF21J CRISPRi Gene Perturbation Atlas, Harmonizome

Up-regulated genes (213):
ABCG8, ABCC12, OGFR, LRRC55, TBX5, GPR149, MRPL37, FARSB, COPG2, CCL5, LHB, ECM1, WIZ, FAM131C, KCNJ1, CST1, ERMN, SYP, ZNF556, GALNT14, ZC3H12D, THBD, TPPP, RHOJ, SLC25A25,
MET, TEX55, DEFB135, IRAK1BP1, LRRC3C, CLEC6A, AKAIN1, KRABD2, ERVFRD-1, KLF7, SPMAP2, TRIM31, POSTN, CELA2A, OTOA, ZFP41, ZNF512, PSORS1C1, OR56A3, OR2A1, WNT16, CCDC73, PZP, AKAP12, ADRB1,
CD33, S100G, UGT2A1, FCHO2, CFAP47, BID, TTC9B, CSF2RB, INTS14, KLK5, H3-4, CD79A, IGBP1, POM121L2, XPO4, CLEC11A, SEC62, PTGER1, MAP3K7CL, ASCL1, CER1, CAPS, PAX8, KLHL33, KIF14,
C1orf162, SERPINA6, SCRT1, NPIPB8, GRP, AWAT1, CARMIL3, RRS1, HIF1AN, FOXI2, SHCBP1L, VCX3B, LY6L, CLCNKA, MBLAC1, SPDYC, LHX6, PHF24, OSR1, OR2B6, C12orf71, SELP, CCL1, OR14A2, FLYWCH2,
PHOSPHO1, MS4A7, ITGB1BP2, GJA5, OC90, MYL7, GPR150, SRGN, IP6K3, SLC22A16, PIP, ABCC9, DYDC1, DUSP29, ZFPM1, PRR18, SMIM43, C3orf80, MS4A8, SCN1B, LOC124903233, LRRD1, MYOT, TTC24, ZNF688,
GNRHR, IER5L, PF4V1, GATA5, LY6H, THTPA, SLC4A1, MRPS17, SOWAHB, NXNL1, NFKBIB, LRRC31, HTR6, HGD, HSD11B1, DSG1, CLIC3, SNRNP25, HEXB, AWAT2, FAM221B, PRSS57, CLCA2, UBE2C, PRR23C,
IGFL4, SPATA46, BSND, ACRBP, IRX5, CXCR5, KIF11, HMX3, GTF3C1, RASL11B, PLCZ1, LCN12, MAGED4B, TNFSF8, ROCK1, RPS25, SLC26A9, PITX1, MUC17, UBL4B, DIO3, PTPRH, GPR83, HCRTR1, SPAG6,
CLEC2A, GBE1, PDE7B, SMYD1, SLC6A3, ZNF592, TRIM67, ARHGAP40, REELD1, SLC5A7, HTR1F, NOP16, MYLK2, CD68, GLT6D1, UCN, BTBD19, KRTAP13-4, INTS1, C21orf140, SLC35A4, TSC22D3, BOD1L2, EPX, RASSF10,
SERTM2, LMOD1, CMTM5, TONSL, TDO2, WNT2, RHBDL2, PCDHB12, LRRN4, TMC7, HLF, ROBO4, PAX6
